Set: Genes Up-Regulated In Microglia Of ALS Model Mice PMID26001565
Species: Homo sapiens
Database: Enrichr library HDSigDB Human 2021
Study: PMID:26001565
Set type: gene signatures collected for Huntington's disease research
Resource: https://www.hdinhd.org/

Genes (145):
- CRYAA (crystallin alpha A)
- FXYD5 (FXYD domain containing ion transport regulator 5)
- GAS7 (growth arrest specific 7)
- CEP55 (centrosomal protein 55)
- C3 (complement C3)
- CLEC12A (C-type lectin domain family 12 member A)
- TMEM178A (transmembrane protein 178A)
- APOC1 (apolipoprotein C1)
- IL27RA (interleukin 27 receptor subunit alpha)
- SIGLEC24P (sialic acid binding Ig like lectin 24, pseudogene)
- C5AR1 (complement C5a receptor 1)
- LMNB1 (lamin B1)
- SIGLEC14 (sialic acid binding Ig like lectin 14)
- FABP5P3 (fatty acid binding protein 5 pseudogene 3)
- RASGEF1B (RasGEF domain family member 1B)
- CXCL16 (C-X-C motif chemokine ligand 16)
- PTGER4 (prostaglandin E receptor 4)
- PLAU (plasminogen activator, urokinase)
- CHST11 (carbohydrate sulfotransferase 11)
- FLT1 (fms related receptor tyrosine kinase 1)
- APOE (apolipoprotein E)
- RAB7B (RAB7B, member RAS oncogene family)
- APLP2 (amyloid beta precursor like protein 2)
- ANKH (ANKH inorganic pyrophosphate transport regulator)
- SERPINA3 (serpin family A member 3)
- STMN1 (stathmin 1)
- MS4A7 (membrane spanning 4-domains A7)
- CD244 (CD244 molecule)
- ATP1A3 (ATPase Na+/K+ transporting subunit alpha 3)
- IGF2R (insulin like growth factor 2 receptor)
- CCNB2 (cyclin B2)
- POSTN (periostin)
- IGFBP5 (insulin like growth factor binding protein 5)
- MDFIC (MyoD family inhibitor domain containing)
- RFTN1 (raftlin, lipid raft linker 1)
- CST7 (cystatin F)
- CXCL14 (C-X-C motif chemokine ligand 14)
- CD69 (CD69 molecule)
- MMP12 (matrix metallopeptidase 12)
- LOX (lysyl oxidase)
- CLEC7A (C-type lectin domain containing 7A)
- PLD3 (phospholipase D family member 3)
- SIGLECL1 (SIGLEC family like 1)
- APBB2 (amyloid beta precursor protein binding family B member 2)
- GPNMB (glycoprotein nmb)
- SIGLEC5 (sialic acid binding Ig like lectin 5)
- CAPG (capping actin protein, gelsolin like)
- GLTP (glycolipid transfer protein)
- FXYD6 (FXYD domain containing ion transport regulator 6)
- RAI14 (retinoic acid induced 14)
- CD68 (CD68 molecule)
- CLEC4D (C-type lectin domain family 4 member D)
- NES (nestin)
- CD44 (CD44 molecule (IN blood group))
- SRXN1 (sulfiredoxin 1)
- FXYD6P3 (FXYD domain containing ion transport regulator 6 pseudogene 3)
- CD5L (CD5 molecule like)
- TRPS1 (transcriptional repressor GATA binding 1)
- MSR1 (macrophage scavenger receptor 1)
- GALNT6 (polypeptide N-acetylgalactosaminyltransferase 6)
- KCNJ2 (potassium inwardly rectifying channel subfamily J member 2)
- MCOLN2 (mucolipin TRP cation channel 2)
- ABCA1 (ATP binding cassette subfamily A member 1)
- CXCL13 (C-X-C motif chemokine ligand 13)
- NEK2 (NIMA related kinase 2)
- RPSA (ribosomal protein SA)
- ADAM8 (ADAM metallopeptidase domain 8)
- HIF1A (hypoxia inducible factor 1 subunit alpha)
- CD63 (CD63 molecule)
- RASSF3 (Ras association domain family member 3)
- FABP3 (fatty acid binding protein 3)
- LGALS1 (galectin 1)
- SPP1 (secreted phosphoprotein 1)
- CD52 (CD52 molecule)
- RELL1 (RELT like 1)
- RPSA2 (ribosomal protein SA 2)
- BCAR3 (BCAR3 adaptor protein, NSP family member)
- PGK1 (phosphoglycerate kinase 1)
- DAB2 (DAB adaptor protein 2)
- CTSD (cathepsin D)
- CD9 (CD9 molecule)
- TIMELESS (timeless circadian regulator)
- FABP5 (fatty acid binding protein 5)
- CTSB (cathepsin B)
- CH25H (cholesterol 25-hydroxylase)
- JAG1 (jagged canonical Notch ligand 1)
- OR5V1 (olfactory receptor family 5 subfamily V member 1)
- FGR (FGR proto-oncogene, Src family tyrosine kinase)
- GPX3 (glutathione peroxidase 3)
- GNAT3 (G protein subunit alpha transducin 3)
- HTATIP2 (HIV-1 Tat interactive protein 2)
- FMR1NB (FMR1 neighbor)
- PLK2 (polo like kinase 2)
- ATF5 (activating transcription factor 5)
- ASS1 (argininosuccinate synthase 1)
- CENPE (centromere protein E)
- LGALS3 (galectin 3)
- CYBB (cytochrome b-245 beta chain)
- IGF1 (insulin like growth factor 1)
- ANXA2P2 (annexin A2 pseudogene 2)
- CXCL1 (C-X-C motif chemokine ligand 1)
- XYLT1 (xylosyltransferase 1)
- AXL (AXL receptor tyrosine kinase)
- ANPEP (alanyl aminopeptidase, membrane)
- FTH1 (ferritin heavy chain 1)
- CD36 (CD36 molecule (CD36 blood group))
- KLRB1 (killer cell lectin like receptor B1)
- VAT1 (vesicle amine transport 1)
- ITGA5 (integrin subunit alpha 5)
- ABCG1 (ATP binding cassette subfamily G member 1)
- ITGAX (integrin subunit alpha X)
- RGS16 (regulator of G protein signaling 16)
- F2R (coagulation factor II thrombin receptor)
- CXCR4 (C-X-C motif chemokine receptor 4)
- SLC2A6 (solute carrier family 2 member 6)
- SH3PXD2B (SH3 and PX domains 2B)
- CCNA2 (cyclin A2)
- TMEM51 (transmembrane protein 51)
- ANXA2 (annexin A2)
- NPC2 (NPC intracellular cholesterol transporter 2)
- CXCL2 (C-X-C motif chemokine ligand 2)
- SLC43A3 (solute carrier family 43 member 3)
- SIGLEC1 (sialic acid binding Ig like lectin 1)
- CSPG4 (chondroitin sulfate proteoglycan 4)
- PLXNC1 (plexin C1)
- CSF1 (colony stimulating factor 1)
- CXCL3 (C-X-C motif chemokine ligand 3)
- TRPC4 (transient receptor potential cation channel subfamily C member 4)
- ACTR3B (actin related protein 3B)
- BAIAP2L2 (BAR/IMD domain containing adaptor protein 2 like 2)
- ATP6V1A (ATPase H+ transporting V1 subunit A)
- IQGAP1 (IQ motif containing GTPase activating protein 1)
- LGALS3BP (galectin 3 binding protein)
- ANXA5 (annexin A5)
- TIMD4 (T cell immunoglobulin and mucin domain containing 4)
- PYGL (glycogen phosphorylase L)
- CSTB (cystatin B)
- CLIC4 (CLIC family member 4)
- CD300LB (CD300 molecule like family member b)
- VIM (vimentin)
- HPSE (heparanase)
- PSAT1 (phosphoserine aminotransferase 1)
- LMNA (lamin A/C)
- GRN (granulin precursor)
- RAP2B (RAP2B, member of RAS oncogene family)
